RBM42
Homo sapiens, CM4AI KOLF21J CRISPRi Gene Perturbation Atlas, Harmonizome

Up-regulated genes (307):
AAMDC, ABCG5, ABCG8, ABHD12B, ABHD15, ACSBG2, ADAM20, ADGRD1, ADGRG3, ADORA3, ADRB1, AKAP14, ANKRD33, ANKRD6, ANKRD61, APLN, ARHGAP11B, ATAD3C, ATP5MGL, BBS12, BCO2, BDKRB2, BNC1, BSCL2, BSX,
BTBD2, BTG2, BTNL8, BUD13, C11orf87, C17orf100, C1orf202, C3orf49, C5AR2, C6orf118, C6orf58, CAMK1, CAMK2A, CARD14, CBLN2, CBY3, CCDC124, CCDC27, CCR6, CD1D, CD5, CDH17, CDKN2D, CEACAM16, CEMIP2,
CEP89, CER1, CHI3L2, CHRNB4, CHRND, CIMAP2, CIMIP4, CIMIP7, CLCNKB, CLEC19A, CMKLR2, CNNM2, CNTFR, COL17A1, COQ9, CORO6, CPSF4L, CSAG3, CSF1R, CST1, CTXN2, CUL2, CXCL13, CYP26B1, CYP2F1,
DISP2, DLGAP4, DLL4, DNAH6, DRC1, DRC3, DRP2, DUSP18, DYDC1, EBI3, ECE2, EFCAB3, EGR3, ELF4, EMCN, EMP1, EPC2, EPCIP, EPG5, EPHA3, EPX, ESF1, ESR1, ETV6, EXOC3L1,
F10, FAM153A, FAM184A, FAM186B, FAM240C, FAM9C, FBXO15, FBXO28, FBXO30, FCF1, FEM1B, FIBIN, FNDC7, FRG1, FRK, FSD2, FXYD2, GALNS, GBP6, GBX2, GCNT7, GFAP, GIPC3, GJB1, GLRA3,
GNA15, GNRHR, GOLGA8H, GPC4, GPR101, GPR26, GPRC5D, GTF2E1, HCN2, HLA-DPA1, HLA-G, HLF, HNF4G, HRH1, HSD17B1, HTR6, IDE, IFIT2, IFT70A, IKBKB, IL17RB, IL17RE, IL33, IL5RA, INSRR,
INTS12, IRAK4, IRF7, IRX5, ISM2, ITGAL, ITGAM, ITPR1, KCNE2, KCNK2, KCNN3, KLHL34, KNOP1, LCN12, LEPROT, LIPH, LMBR1, LOC124902436, LONRF1, LONRF2, LONRF3, LRRC39, LTB4R, LY6K, MAGIX,
MAP4K5, MAPK8IP2, MFF, MPND, MROH6, MRPL53, MSN, MTUS2, MUCL3, MYO9B, MYOCOS, MYOM3, MYOZ2, NLGN4X, NME7, NMUR1, NR5A1, NRIP2, NTMT2, NXPE1, OCSTAMP, ONECUT3, OR10AG1, OR14A2, OR2A25,
OR2AG1, OR52N2, OR8D4, PAPOLB, PARP10, PAX3, PAX6, PCDHB13, PCDHGB4, PDE1C, PEAK3, PITPNC1, PLA2G2C, PLAC1, PLCZ1, POLH, POM121L2, POU2F3, PPP1R3B, PPP2R5D, PPP3CA, PRAM1, PRB2, PRMT7, PRODH,
PRPF3, PSMA8, PTGES, PTPN12, RAB27B, REN, RGPD4, RHBDL2, RNF17, ROPN1L, RPA4, RSPH1, RSPH10B2, S100Z, SCD, SDR9C7, SERPINE1, SH2D4B, SH3GL3, SIDT1, SIK1, SLC11A2, SLC16A14, SLC27A1, SLC38A12,
SMIM18, SOX14, SOX21, SOX30, SP6, SPDYE11, SPIDR, SPINT3, SRL, ST6GALNAC5, STAP1, STK31, SUN3, SVEP1, SYT14, SYT15, SYT16, TBX22, TCHP, TCP11X2, TEKTIP1, TESC, TGM2, THEM6, THEMIS,
TLR8, TMED6, TMEM179, TMEM253, TMEM86A, TMPRSS11E, TMPRSS11F, TNS4, TOMM40L, TREH, TRIM55, TRIP13, TRPC7, TTC1, TTC21B, TTC22, TTC9, TVP23B, UCP2, USP9X, UTS2, UTS2R, VRK1, WASHC1, XKR3,
XRRA1, ZBED6, ZEB1, ZNF584, ZNF718, ZNF98, ZNG1A
